# ULK3 knockdown 96h HEPG2

Organism: Homo sapiens
Source: Enrichr library L1000 Kinase and GPCR Perturbations
Set type: genes differentially expressed after knockdown, knockout, mutation or overexpression of the named gene
Resource: https://clue.io/

Up-regulated or higher (300):
ADAM18, ADAM5, ADCY9, ADGRL4, ADH7, ADNP, ADRB3, AFAP1, AFDN, AHSA1, ALG12, AMELX, ANKMY1, AP1G2, AP1M2, APC2, ARHGEF15, ARL15, ART4, ARTN, ATF7, ATP2B2, ATP6V1C1, ATPAF2, ATXN3L,
C1GALT1C1, C3orf36, C5AR2, C8A, CABIN1, CACNA2D1, CAPN11, CCDC134, CCDC33, CCDC40, CCDC81, CCDC87, CCHCR1, CCR8, CCZ1, CD93, CDK17, CEACAM21, CERNA1, CFAP46, CHRM4, CHST5, CMKLR1, CNOT4, CNTN5,
COPB2, CTNND2, CTNS, CXCL2, CYP1B1, CYP2D6, CYP2U1, CYP2W1, DCAF1, DNAH3, DOC2B, DPY19L1P1, DRD2, DTNA, DTNB, DUSP21, EMC2, ENTPD5, EPB41L4A-DT, EPM2A, ESPN, EVI5, FAM66D, FAM90A1, FBXW10B,
FETUB, FGR, FHL1, FLJ11292, FLT1, FN3K, G3BP1, GABRD, GAD2, GADD45GIP1, GALNT3, GINS4, GLRB, GNG13, GNL3LP1, GNRH2, GP5, GPR25, GPR63, GPRC5B, GPX5, GRIA4, GRIK4, GTF2I, GUCY1A2,
H4C1, HCG4B, HCG9, HEMK1, HEYL, HIVEP3, HLA-DOA, HOOK2, HOXC13, IDH3B, IFNA1, IFT122, IFT54, IGSF9B, IL17A, IL25, IQCH, IQSEC3, ITGB1, KCMF1, KCNA4, KCNC1, KCNE2, KCNJ10, KCNK13,
KCNQ2, KCTD14, KIF17, KIF25, KIF25-AS1, KIR2DL4, KLHL20, KTN1, LAMB4, LBX1, LCOR, LGALS13, LILRA4, LILRB4, LIN37, LINS1, LOC100134713, LOC100287483, LOC100507630, LPAL2, LRRC47, LSM4, MAGEA8, MAGEB4, MAGEC1,
MAGIX, MAP9, MAPK11, MAPK4, MCTP2, MOGAT2, MRE11, MRPL22, MTAP, MTRF1L, MYH14, MYLK3, MYOM2, NAB2, NDOR1, NDUFB7, NEB, NEU2, NEUROG3, NGLY1, NOC2L, NOX1, NPBWR2, NPY6RP, NR4A3,
NRXN2, NUCB2, OBSCN, OPHN1, OPN1SW, OR2B6, OTUD7B, PAX1, PAX2, PCDH11Y, PCDHB1, PDE6B, PDHA2, PDPR, PDYN, PFDN6, PIK3R3, PIK3R4, PKP2, PLCH1, PLEKHM1, PMS2P4, POFUT2, POLR1E, POU4F3,
PPARA, PPP1R13B, PPP1R3A, PPP5C, PROP1, PRR34, PSKH1, PSMD5, PTTG2, PVT1, RAD52, RADX, RARB, RBBP9, RBMXL2, RDH8, RECQL5, RFX1, RFX3, RGSL1, RHPN1-AS1, RNF185, RPL6, RPS6KA6, RRAGB,
SAMSN1, SERPINF2, SHANK1, SIRPA, SIRT4, SLC11A1, SLC12A4, SLC25A30, SLC28A2, SLC8A1, SLFN12, SLITRK2, SLITRK3, SMARCA2, SNAPC5, SNORA21, SNX13, SOCS2, SPCS3, SPIDR, SPRR3, SRF, SSX7, ST7, STRN,
SYT2, TACR1, TAF11, TAF4, TAS2R3, TBX1, TCL6, TCTN1, TDRD12, TEX11, TEX13B, TGFB2, TIGD6, TMEM243, TMEM39B, TMF1, TMOD2, TMSB4Y, TNP2, TREX2, TRPC5, TRPM8, TSEN2, TUB, TUBB7P,
TULP2, UBE2L6, UCKL1, ULK1, USP39, VPS50, VRK3, VRTN, VWA5A, WNK1, WNT3, XIST, YAP1, ZBTB44, ZFR2, ZNF205-AS1, ZNF215, ZNF34, ZNF440, ZNF471, ZNF549, ZNF749, ZNF768, ZNF780B, ZSCAN2

Down-regulated or lower (300):
EIF5, RPS15A, KRR1, FSTL3, SEC24C, EPB42, ETFB, CFDP1, ATP1B1, KDM5B, KRT23, CYP4F12, EEF1G, PSME1, CHST11, GATA2, KRT33B, SLC5A5, KCNH1, LOC730227, PFDN1, SUN2, NOCT, TUBA1A, NRF1,
DKK4, CASZ1, HAND2, RAB11FIP3, PPP2CA, DSC3, MAP6D1, TMEM177, HDAC1, STIM1, PCDHB6, IRF5, SF3B3, PROSER1, TBC1D19, LIF, IST1, PA2G4, GEMIN4, STMN4, EAPP, BMP4, LOC100506168, ITPR3, MTMR8,
MID1IP1, DUS4L, DIS3, TNK1, MTA1, MBNL1, UBE2B, PNPLA6, ANKRD40, TMEM14A, NUBP2, ITGB8, ITGB5, BLK, MRPS18A, TBKBP1, ATOH1, MAPRE2, SETD2, PIGR, MOS, PHF11, ZNF444, S100A6, FOXO3,
NHEJ1, SPHK2, KAT6A, PTH1R, FAM53B, SPAST, FASLG, NOL6, STX7, ABCA2, KCNC2, AKIP1, CLTC, ARHGEF10L, ACADVL, SMARCD2, HIRIP3, MAPK8IP3, WIPF2, TCF3, CASKIN2, BUB1, ANAPC13, TPI1, RSRC1,
EDEM1, SLC25A14, RCE1, NAA38, NCKIPSD, USP48, KRTAP5-9, USP19, CENPT, OPRD1, TAOK2, ZDHHC18, TBC1D29P, OR1A1, BLVRA, DUX1, CD79A, PDE8A, STMN1, ASF1B, BARX2, RHAG, INSL4, CDKN2A, TMCC2,
ERMP1, ZNF473, VDAC1, PRPF4, CFAP410, SRGAP2, NAGLU, RENBP, G6PC2, PGRMC1, SRP54, TRAF2, DRG2, KCTD2, CNP, IHH, HSD17B10, PLPP3, OSBP, CHST2, SUPT4H1, KLK13, GTF2H3, NENF, LPAR1,
CLDN9, ADAM19, LY6G6C, MPZL2, PPP4R1, SLC25A40, KCNK7, MPP3, TBC1D15, IFT46, UFL1, RPS12, DCAF15, ZBTB1, ETV7, SEMA4G, MAST4, CDCA3, RANBP10, PSMG2, CDA, BIRC5, SEC14L4, UBXN6, SLC29A3,
HSPA9, HIP1R, CPLX2, RORA, SFSWAP, TMEM109, RAB3D, PPIA, KIF24, PCNA, DCTN6, DCTN2, PKMYT1, EFCC1, IP6K1, NPY2R, KMT5A, LHX5, DDB2, CLDN6, UNC119, DNMT3B, XPO7, ARPP19, HEATR3,
CASR, GFRA2, CCR10, CCDC9, ICAM1, SCN5A, BIN1, PSME3, HEBP1, USP8, POLR2D, TTC4, AP3S2, ARHGEF11, GDPD3, GRAP2, SLC35F5, FANCC, TCP10L3, ARHGEF5, ALOX12B, DNA2, FOXO4, LRRC8E, NPR2,
MALT1, ATP6V1B2, RPS26, OSBPL8, EPB41L2, AGFG1, SQSTM1, ABCB8, GPATCH3, PSMC2, MLEC, PPP6R1, EGFR, LBR, PLEKHA4, SNF8, TMEM11, ADAMTSL2, LAP3, S100A13, PRDM8, ERICH1, DPF3, COL4A4, NGF,
TTF1, EZH2, ADPRM, ZFP64, C3orf52, TCF15, BAG4, RAE1, PRSS53, USP6NL, PRPH, APPL1, KEL, MED16, RNASE4, ALDH3B1, SCP2, MOSPD3, PACS2, PPARG, GRIK5, CR2, USF2, MYO1E, NOL9,
CAMKMT, ZNF282, PHLDB1, KAT6B, LGALS13, GPR35, KARS1, ALKBH4, CCDC7, KIF14, PFKP, ATP9B, SF3A3, RABL3, DIO1, TMEM106B, CA5B, GNS, XBP1, AHSP, CASC3, R3HCC1, S100A12, CRYZ, MARCHF7
